Organism: Homo sapiens
Source: Harmonizome dataset CM4AI KOLF21J CRISPRi Gene Perturbation Atlas
Set type: gene perturbation
Association: gene-gene perturbation associations by differential expression of gene A following perturbation of gene B
Measurement: gene expression by RNA-seq

Increased expression (278):
FXYD2 MYH7B H3-5 SHC4 KCNS1 C20orf202 METTL24 LPAR6 RAB36 SPATA45 GOLGA6C RBM46 KLRF1 WBP2NL HNRNPA1L2 IGFL4 MEIS1 RASSF10 PLA2G4B TNNI1 CD38 RDH16 RSPH9 CSMD3 PCDHAC2
C17orf113 ADAP1 LYNX1 KCNE4 CABS1 NLRP10 PAX6 MTTP F7 ARSI UBE2U OLIG3 LRRC55 FAM221B OLFM4 NAGS SLC9C2 PAX3 CPSF3 SPACA4 FAM110D MYL3 GPAT2 DDX53 ACRBP
CCDC83 PCDHGA12 PCDHGA11 BTBD16 ST8SIA4 TMIGD1 C2orf78 CRIP2 CBY3 TMEM121 NPIPA8 TREML1 CRYGN DIO1 PRDM16 MYO1G CLEC14A CPLX1 SMCO3 LOC124900192 SELE OTOF RAG2 TRPC7 PKD2L1
TMPRSS7 TMEM40 ASB5 NGEF REP15 NFIX H1-6 SPATA46 CSNK2A2IP LOC114841035 CSP2 DUSP13B TMT1B NPIPA6 LOC124902436 CLEC20A TMEM225B SPDYE9 SYT15 CNTN6 PTH CPED1 TBX20 INHBB SCGN
H2BW2 HEATR9 SPINK4 NANOS3 SCGB3A1 HES4 PVRIG ISM2 DMP1 CCR3 SLC12A3 C6orf118 C1QTNF1 PRRT1 LYLDT1 TLR8 TLR7 OR8D4 WDR38 RASA4B PLGLB2 ARHGAP20 EDN3 LCNL1 CRYBB3
QNG1 CYP2A6 TAS2R50 KLF5 NAIF1 LRRC43 MCIDAS FAM25C BATF2 ACSM4 DEFB118 PDCD1 ZMYND12 KRT12 CD52 EMX2 HOXD3 FGR NTN5 RGS8 HMGB4 DEFB135 INSL3 PCDHAC1 MB
SMIM22 CYP26B1 VWA3B NPFFR1 POU2AF1 COX6A2 CGB7 FAM209B RSPH10B C2CD4D P2RY13 LRRC24 LHB FOXG1 STOML3 RGPD5 BIN2 IL10RA OR51I1 GREM1 MT1A FGF17 MT1M SP100 ZNF648
CD33 PSD2 KRTAP13-4 TSSK1B MAP2K1 NCKAP5 MRI1 ZFP90 ALX3 CPTP OCA2 UBE2QL1 MTPAP GPATCH2L SENP7 ZBTB26 SERPIND1 IL11RA PRKCI SAMTOR FAM222A EXOC4 CSMD2 CTNNA2 WDR70
DPCD DPH6 BLTP3B DDA1 B4GALT7 CCDC81 CALR DLEU7 KMT2B IL34 FKBP11 U2AF1L4 MYH10 KIF1C-AS1 MEI4 ASCC1 MARCHF7 PDGFD DDB1 SLC36A1 ZNF441 ST6GALNAC4 PORCN PPP2R5A MME
RABL2B AHSA1 RBFOX1 PEAK1 CADM2 CHTOP ITCH TFRC ST6GAL1 RAB37 CYP7B1 CWC25 EPHB2 ANK2 EARS2 TMSB15B KLKB1 H2AC14 KMT5A PPP1R9A KCNN3 PCDHGB6 TAF1A TSPAN14 NEK11
ABCB8 HADH GATAD2B PRR12 STT3A NFYA ATP6V0E2 ADAM23 EPC1 AKAP11 GRID2 H4C13 BTBD18 UPK1B ZBBX MYORG CDH15 RENBP ZNF804A RASGRP3 PADI2 NEURL1 IGF1 RAG1 CPXM1
CHRNB2 ARRDC4 MIEF1

Decreased expression (143):
- FLT4 (fms related receptor tyrosine kinase 4)
- EFCAB8 (EF-hand calcium binding domain 8)
- MBLAC1 (metallo-beta-lactamase domain containing 1)
- KCNK13 (potassium two pore domain channel subfamily K member 13)
- ADPRHL1 (ADP-ribosylhydrolase like 1)
- GLYCTK (glycerate kinase)
- VSTM2B (V-set and transmembrane domain containing 2B)
- IFI35 (interferon induced protein 35)
- ZNF365 (zinc finger protein 365)
- CA10 (carbonic anhydrase 10 (inactive))
- SLC22A1 (solute carrier family 22 member 1)
- CCDC158 (coiled-coil domain containing 158)
- OR56A4 (olfactory receptor family 56 subfamily A member 4)
- DPPA3 (developmental pluripotency associated 3)
- IDUA (alpha-L-iduronidase)
- ACOT12 (acyl-CoA thioesterase 12)
- APOL6 (apolipoprotein L6)
- CYP4Z1 (cytochrome P450 family 4 subfamily Z member 1)
- SHISA3 (shisa family member 3)
- NRG2 (neuregulin 2)
- TIE1 (tyrosine kinase with immunoglobulin like and EGF like domains 1)
- TMEM150B (transmembrane protein 150B)
- NBPF8 (NBPF member 8)
- MPG (N-methylpurine DNA glycosylase)
- BTNL8 (butyrophilin like 8)
- C11orf96 (chromosome 11 open reading frame 96)
- HSP90AB1 (heat shock protein 90 alpha family class B member 1)
- SLC22A17 (solute carrier family 22 member 17)
- SLC26A7 (solute carrier family 26 member 7)
- TCP11L2 (t-complex 11 like 2)
- RIPK4 (receptor interacting serine/threonine kinase 4)
- DERPC (DERPC proline and glycine rich nuclear protein)
- AGTR1 (angiotensin II receptor type 1)
- ERVV-2 (endogenous retrovirus group V member 2, envelope)
- C20orf96 (chromosome 20 open reading frame 96)
- TMEM229A (transmembrane protein 229A)
- CYSRT1 (cysteine rich tail 1)
- ABCG4 (ATP binding cassette subfamily G member 4)
- FAM178B (family with sequence similarity 178 member B)
- COL6A6 (collagen type VI alpha 6 chain)
- SCX (scleraxis bHLH transcription factor)
- CCDC63 (coiled-coil domain containing 63)
- TMPRSS4 (transmembrane serine protease 4)
- TBXA2R (thromboxane A2 receptor)
- SSC5D (scavenger receptor cysteine rich family member with 5 domains)
- KEL (Kell metallo-endopeptidase (Kell blood group))
- LIMS1 (LIM zinc finger domain containing 1)
- TPRN (taperin)
- DSEL (dermatan sulfate epimerase like)
- ACSL1 (acyl-CoA synthetase long chain family member 1)
- SGSH (N-sulfoglucosamine sulfohydrolase)
- ACADVL (acyl-CoA dehydrogenase very long chain)
- ACTR10 (actin related protein 10)
- ZBTB32 (zinc finger and BTB domain containing 32)
- TMEM187 (transmembrane protein 187)
- GLI4 (GLI family zinc finger 4)
- STK25 (serine/threonine kinase 25)
- GSN (gelsolin)
- VAT1 (vesicle amine transport 1)
- PCGF6 (polycomb group ring finger 6)
- CSRP2 (cysteine and glycine rich protein 2)
- DHCR7 (7-dehydrocholesterol reductase)
- C1orf167 (chromosome 1 open reading frame 167)
- ALOX12B (arachidonate 12-lipoxygenase, 12R type)
- ECH1 (enoyl-CoA hydratase 1)
- G3BP2 (G3BP stress granule assembly factor 2)
- ZNF226 (zinc finger protein 226)
- FAM47E (family with sequence similarity 47 member E)
- ZNF296 (zinc finger protein 296)
- MYH11 (myosin heavy chain 11)
- RPL5 (ribosomal protein L5)
- ISG15 (ISG15 ubiquitin like modifier)
- PIANP (PILR alpha associated neural protein)
- RMDN3 (regulator of microtubule dynamics 3)
- ACTB (actin beta)
- TEAD1 (TEA domain transcription factor 1)
- MOSPD1 (motile sperm domain containing 1)
- SEPTIN10 (septin 10)
- FJX1 (four-jointed box kinase 1)
- TBC1D10A (TBC1 domain family member 10A)
- RILP (Rab interacting lysosomal protein)
- TEP1 (telomerase associated protein 1)
- PIP5K1C (phosphatidylinositol-4-phosphate 5-kinase type 1 gamma)
- PPP1R18 (protein phosphatase 1 regulatory subunit 18)
- TRIM37 (tripartite motif containing 37)
- RABL6 (RAB, member RAS oncogene family like 6)
- ZKSCAN4 (zinc finger with KRAB and SCAN domains 4)
- RPS15A (ribosomal protein S15a)
- ADNP2 (ADNP homeobox 2)
- ZNF664 (zinc finger protein 664)
- FAM114A2 (family with sequence similarity 114 member A2)
- CIAPIN1 (cytokine induced apoptosis inhibitor 1)
- GPR153 (G protein-coupled receptor 153)
- NBPF12 (NBPF member 12)
- RAB23 (RAB23, member RAS oncogene family)
- CMBL (carboxymethylenebutenolidase homolog)
- RPS5 (ribosomal protein S5)
- ISG20L2 (interferon stimulated exonuclease gene 20 like 2)
- GLB1 (galactosidase beta 1)
- PLPPR2 (phospholipid phosphatase related 2)
- RAI1 (retinoic acid induced 1)
- ZNF469 (zinc finger protein 469)
- RAB30 (RAB30, member RAS oncogene family)
- XRRA1 (X-ray radiation resistance associated 1)
- GALNT11 (polypeptide N-acetylgalactosaminyltransferase 11)
- AIFM1 (apoptosis inducing factor mitochondria associated 1)
- NBPF26 (NBPF member 26)
- TXN2 (thioredoxin 2)
- OSBPL6 (oxysterol binding protein like 6)
- STEAP1B (STEAP family member 1B)
- SS18L2 (SS18 like 2)
- ABCB4 (ATP binding cassette subfamily B member 4)
- ARPC5L (actin related protein 2/3 complex subunit 5 like)
- TMEM230 (transmembrane protein 230)
- NPY5R (neuropeptide Y receptor Y5)
- TOR4A (torsin family 4 member A)
- HSP90AA1 (heat shock protein 90 alpha family class A member 1)
- C9orf153 (chromosome 9 open reading frame 153)
- MAGEL2 (MAGE family member L2)
- KCNH1 (potassium voltage-gated channel subfamily H member 1)
- RAPGEF3 (Rap guanine nucleotide exchange factor 3)
- ELAPOR1 (endosome-lysosome associated apoptosis and autophagy regulator 1)
- MAP1LC3B2 (microtubule associated protein 1 light chain 3 beta 2)
- PTPRF (protein tyrosine phosphatase receptor type F)
- EEF1AKMT1 (EEF1A lysine methyltransferase 1)
- EMC7 (ER membrane protein complex subunit 7)
- SARM1 (sterile alpha and TIR motif containing 1)
- ZFPM1 (zinc finger protein, FOG family member 1)
- NISCH (nischarin)
- SRI (sorcin)
- NFYB (nuclear transcription factor Y subunit beta)
- KPNB1 (karyopherin subunit beta 1)
- SPRTN (SprT-like N-terminal domain)
- CLTA (clathrin light chain A)
- ADCK2 (aarF domain containing kinase 2)
- BANF1 (barrier to autointegration nuclear assembly factor 1)
- DUSP4 (dual specificity phosphatase 4)
- MAF (MAF bZIP transcription factor)
- SLC3A1 (solute carrier family 3 member 1)
- UQCRH (ubiquinol-cytochrome c reductase hinge protein)
- NLN (neurolysin)
- ATP2A1 (ATPase sarcoplasmic/endoplasmic reticulum Ca2+ transporting 1)
- BCAP29 (B cell receptor associated protein 29)

Set: ASPHD2
aspartate beta-hydroxylase domain containing 2 (NCBI Entrez Gene Database, 57168)
